Mitoxantrone-2 mg/kg in Saline-Rat-Heart-1d
Rattus norvegicus, Enrichr library DrugMatrix

Set type: genes differentially expressed in rat or human cells and tissues after a compound
Resource: https://ntp.niehs.nih.gov/drugmatrix/

Up-regulated or higher (317):
Acaa2, Acadvl, Acox1, Acsl1, Actn2, Acvrl1, Adamtsl4, Adprhl1, Aldh3a2, Alpk3, Amfr, Anxa1, Anxa5, Aoc3, Aopep, Ap2m1, Araf, Arid2, Arl2bp, Armc10, Atp1b1, Atp5f1c, Atp5mc1, Atp5mf, Atp5po,
Baat, Bach1, Bag3, Baiap2, Bax, Bhlhe41, Bpnt1, Brox, Btf3, C17h6orf62-ps1, C1h11orf58, C1qa, Canx, Capg, Cav3, Cavin1, Ccdc80, Ccl2, Ccn2, Ccnd2, Ccng1, Ccr5, Cd14, Cd36, Cd63,
Cdkn1a, Cdv3l1, Cep85, Cfap20, Chpt1, Churc1, Cisd1, Clic2, Clic5, Clk4, Clns1a, Clu, Col6a1, Col6a3, Cops9, Coq3, Cox18, Cox6a2, Cox7b, Cox8b, Cpd, Cpne3, Creg1, Cryab, Crym,
Csrp3, Cstb, Cx3cl1, Ddc, Decr1, Dennd4c, Dennd5a, Dmac2, Dnajc15, Dot1l, Dstn, Dusp3, Dync1li2, Ece1, Echs1, Eef1g, Ehd1, Ehd4, Eif2s2, Eif2s3, Eif4g2, Eif5, Emc3, Enc1, Entrep1,
Ephx1, Ets2, Fbh1, Fh, Fhl1, Fhl2, Filip1, Fkbp1a, Fmc1, Foxa3, Fyttd1, Gadd45a, Galnt2, Gda, Glrx3, Gnao1, Gpc1, Gpihbp1, Gpnmb, Gsta3, Gzf1, Hand1, Herpud1, HIST1H4B, Hmgn1,
Hmox1, Hnrnpa1, Hnrnpm, Hspb6, Hspb7, Hspb8, Idh3g, Ift43, Ik, Ing4, Itgb1, Ivd, Ivns1abp, Jade1, Jtb, Klc1, Klhl41, Kmt2b, Laptm4b, Ldaf1, Ldhb, Lgals1, Lgals3, Lgals3bp, Lmcd1,
Lmod2, LOC100125365, LOC494529, LOC690109, Lrrfip1, Lrrfip2, Ltap1, Lyve1, Man1c1, Mat2b, Mdh2, Mfge8, Mgmt, Mgp, Mmp2, Mrpl15, Mrpl45, Mrps35, Mrps5, Mtus1, Myh9, Mylk3, Mypn, Ndel1, Ndufa5,
Ndufb7, Ndufs6, Ndufv2, Nedd4, Nfe2l2, Nlgn2, Nnt, Nomo1, Npm1, Nr1d2, Nrbp1, Nsmce2, Obscn, Optn, Osbpl9, P2rx5, P4hb, Palm2akap2, Paqr6, Parl, Pcca, Pcolce, Pdk2, Pdk4, Pdlim1,
Pdrg1, Pecr, Penk, Perp, Pgap6, Pgghg, Pgk1, Phlda3, Pias3, Pla2g4a, Plaat3, Plekhg5, Plk2, Pln, Pola2, Polr3a, Popdc2, Ppa1, Ppfibp1, Ppp1r18, Prdx1, Prdx2, Prepl, Psma2, Psma5,
Psma6, Psmb3, Psmc1, Psmd2, Ptgis, Ptgr2, Ptp4a3, Pts, Pxmp2, Qki, Rab11fip5, Rack1, Rapgef5, Retreg1, RGD1561181, Rheb, Rhoa, Rhobtb2, Rhot1, Rmnd5a, Rnf7, Rpl10a, Rpl12, Rpl29, Rpl32,
Rpp30, Rps11, Rps17, Rps19, Rps20, Rps6, Rps7-ps20, Rps8, Rsl1d1, Rtn1, Sae1, Sdf4, Selenoh, Serf2, Sert1, Sesn1, Setd1a, Sgcb, Slain2, Slc25a3, Slc25a30, Slc25a4, Slc2a4, Smad5, Snx3,
Sod1, Sod2, Sparcl1, Spcs3, Sptbn1, Stat3, Stradb, Suclg1, Sulf2, Tceal9, Tcp1, Tcp11l2, Tgoln2, Thada, Timm8a1, Tm9sf2, Tmed2, Tmem134, Tnfrsf12a, Tpd52l1, Tprg1l, Tpt1, Trap1, Trappc2, Trim72,
Trpc4ap, Tsc22d1, Tubb4b, Ube2b, Ube2g2, Ugp2, Uqcrc2, Uqcrh, Use1, Usp28, Wdr13, Wsb2, Xirp1, Ybx1, Zfp330, Zfp36l2, Zfp707l1

Down-regulated or lower (283):
Acadl, Acadm, Acads, Acat1, Acta1, Acta2, Adora3, Afg3l2, Auh, Agpat1, Agrn, Akr1b1, Akt1, Akt2, Alas2, Alb, Amhr2, Ankmy2, Ankrd10, Anpep, Apoc1, Arhgap21, Arl15, Arl6ip5, Atp5f1a,
Atp5f1d, Atp5mc3, Atp5pb, Atp6v1c1, Babam2, Banf1, Bckdk, Bola3, Bpgm, Bri3, Bsg, Btg2, Bzw2, C13h1orf115, Calm3, Capn15, Casq1, Casq2, Cavin2, Ccl5, Ccl6, Cd74, Cdc5l, Cdkn2c, Cggbp1,
Chchd3, Chmp5, Ckm, Cks1b, Coq10a, Cox10, Cs, Ctbp1, Ctdsp1, Cul3, Cuta, Cxcl9, Cxxc5, Dazap1, Dcn, Dcxr, Ddit4l, Depp1, Dhrs11, Dhrs7c, Dnpep, Dynll1, Eef2, Efnb3, Egln1,
Egln3, Ephx2, Esd, Fabp1, Fabp2, Fem1b, Fez2, Fos, G0s2, Gc, Gga3, Gja1, Glod5, Gsta2, H2ax, Hadh, Hadhb, Hcfc1r1, Hhatl, Hibadh, Hk1, Hmga2, Hmgb2, Hrc, Hspa5,
Hspa8, Htra3, Ibsp, Icam1, Ier2, Igfbp5, Il16, Il2rg, Inhbe, Inpp5a, Jup, Kcna2, Kdelr1, Kgd4, Klf4, Kmt2c, Lamb1, Lamp1, Lamtor4, Larp4b, Lcp1, Ldhal1, Lix1l, LOC100910973, LOC120101643,
Lsm5, Ltbp4, Luc7l2, Lynx1, Lyz2, Macrod1, Maf1, Marchf6, Marcks, Mavs, Mcee, Mdh1, Mgat3, Micos10, Mif, Mknk1, Mmp15, Mpc1, Mpnd, Mpp1, Mrfap1, Mrpl16, Mrpl28, Mrpl41, Mrps33,
Msmo1, Mtx2, Myadm, Mybpc3, Myl3, Ndrg4, Ndufa3, Ndufaf8, Ndufb5, Neurl2, Nfib, Nipsnap1, Npc2, Nptxr, Nrep, Nudt4, Otud4, Pabir1, Pacsin2, Pccb, Pcsk6, Pde6d, Pdlim3, Per1, Pfdn1,
Pgam1, Phb2, Phlda1, Phpt1, Pkdcc, Pkig, Pklr, Plac8, Plekhf1, Plpp7, Pnrc1, Ppif, Ppp1cb, Ppp1r3c, Prap1, Prc1, Prph, Psmb10, Psmb7, Psmb9, Psme1, Rab3a, Rbbp7, Rbis, Rere,
Retsat, RGD1561117, Rnase4, Rnf10, Rnf130, Rpl23, Rpl6, Rrad, Rreb1, Rsad2, RT1-Da, Rtl8a, Rxrg, Sdhb, Sdhd, Selenop, Sephs2, Serpina3c, Sf3b2, Sh3bgr, Slc12a7, Slc35f5, Slc38a2, Slc4a1ap, Slc7a1,
Slco2b1, Sln, Slpi, Smpd1, Smtn, Snrnp27, Sparc, Spink8, Srrm2, St3gal6, Stard7, Stat1, Stmn1, Strn4, Sub1, Swi5, Sypl1, Tacr1, Tagln2, Tbce, Tcea3, Tfam, Tfrc, Tigar, Timm13,
Tmcc2, Tmem126a, Tmem14c, Tmem256, Tmem38a, Tmem65, Tmpo, Tnfsf12, Tnni3k, Tns1, Tob2, Tomm22, Tpbg, Tpm1, Tppp3, Trappc6a, Tsen34, Tspan3, Tuba1b, Tubb5, Txndc15, Tyrobp, Ucp2, Usp5, Vdac2,
Vegfb, Wars1, Wdr83os, Ybx3, Ywhah, Zfand6, Zfp36, Zfp36l1
